Ribociclib_SW 1088
Homo sapiens, Harmonizome dataset Tahoe Therapeutics Tahoe 100M Perturbation Atlas

Ribociclib perturbation in SW 1088 cell line (Tahoe Therapeutics)

Set type: drug perturbation
Association: gene-drug perturbation associations by differential expression of gene following drug perturbation
Measurement: gene expression by RNA-seq

Increased expression (100):
NAMPT HSPA5 ELL2 B2M GAPDH ZC3HAV1 PTMA WSB1 LUC7L2 HOOK2 ZNF292 TFG SMAD3 HSP90B1 ITGA2 MARCHF6 GPRC5A KMT2E CYP1B1 RICTOR FAM13A GBE1 AP3B1 H3-3B EFNA5
STAT1 RNF24 DLG1 ERO1A SLC6A6 RUNX1 YWHAZ KCNMA1 PTPN14 TENT5A NPEPPS CAVIN1 COL1A2 PRRC1 KDM4C ZFC3H1 MAML2 GPCPD1 IGFBP7 CEP57 GARS1 DSCAM PGK1 PTPN1 LGALS1
STC1 SKAP2 ARHGEF12 HYCC1 NEK7 SRSF10 PRRC2C RALA TENT2 RYBP GRK3 CTDSPL2 BTBD9 EIF4A2 RNMT P4HA1 FRMD6 LDHA LUC7L3 TMEM41B HMGB2 ESYT2 LMAN1 EIF4A1 SPAG9
ANO6 ARRDC3 COL1A1 SCAF11 CD109 JUN CNOT2 NOP58 PARD3 STK17A PTGS2 ADAM17 AHNAK NUCKS1 SKIC3 PDPK1 EMP1 RHEB DKK3 EIF2A SLC25A36 TMED9 DDX5 ACBD3 RPLP2

Decreased expression (100):
- IGFBP3 (insulin like growth factor binding protein 3)
- TGFBI (transforming growth factor beta induced)
- VIM (vimentin)
- EGFR (epidermal growth factor receptor)
- ASPH (aspartate beta-hydroxylase)
- FTL (ferritin light chain)
- FTH1 (ferritin heavy chain 1)
- DSTN (destrin, actin depolymerizing factor)
- CXCL8 (C-X-C motif chemokine ligand 8)
- C1D (C1D nuclear receptor corepressor)
- ERC2 (ELKS/RAB6-interacting/CAST family member 2)
- TRIO (trio Rho guanine nucleotide exchange factor)
- ECE1 (endothelin converting enzyme 1)
- INTS6 (integrator complex subunit 6)
- ZSWIM6 (zinc finger SWIM-type containing 6)
- FLNA (filamin A)
- HNRNPC (heterogeneous nuclear ribonucleoprotein C)
- SEC24D (SEC24 homolog D, COPII component)
- ANKIB1 (ankyrin repeat and IBR domain containing 1)
- ITGAV (integrin subunit alpha V)
- NDRG1 (N-myc downstream regulated 1)
- RAB10 (RAB10, member RAS oncogene family)
- ENO2 (enolase 2)
- CSNK1A1 (casein kinase 1 alpha 1)
- CADM1 (cell adhesion molecule 1)
- PTPN12 (protein tyrosine phosphatase non-receptor type 12)
- MSN (moesin)
- TIMP2 (TIMP metallopeptidase inhibitor 2)
- ROBO1 (roundabout guidance receptor 1)
- MYH9 (myosin heavy chain 9)
- ACTG1 (actin gamma 1)
- AKAP9 (A-kinase anchoring protein 9)
- ARPC2 (actin related protein 2/3 complex subunit 2)
- HLA-A (major histocompatibility complex, class I, A)
- GLG1 (golgi glycoprotein 1)
- P4HB (prolyl 4-hydroxylase subunit beta)
- PCBP2 (poly(rC) binding protein 2)
- F3 (coagulation factor III, tissue factor)
- CLIC4 (CLIC family member 4)
- CD55 (CD55 molecule (Cromer blood group))
- DPYSL2 (dihydropyrimidinase like 2)
- POLR2A (RNA polymerase II subunit A)
- HMGA2 (high mobility group AT-hook 2)
- ERBIN (erbb2 interacting protein)
- ABL2 (ABL proto-oncogene 2, non-receptor tyrosine kinase)
- UBE2E1 (ubiquitin conjugating enzyme E2 E1)
- PDLIM5 (PDZ and LIM domain 5)
- PKM (pyruvate kinase M1/2)
- DCAF7 (DDB1 and CUL4 associated factor 7)
- FNDC3A (fibronectin type III domain containing 3A)
- EPC2 (enhancer of polycomb 2)
- TLN1 (talin 1)
- MT2A (metallothionein 2A)
- ASH1L (ASH1 like histone lysine methyltransferase)
- APLP2 (amyloid beta precursor like protein 2)
- SH3KBP1 (SH3 domain containing kinase binding protein 1)
- CUL3 (cullin 3)
- TMSB10 (thymosin beta 10)
- NUFIP2 (nuclear FMR1 interacting protein 2)
- TBCA (tubulin folding cofactor A)
- CALD1 (caldesmon 1)
- PRDX5 (peroxiredoxin 5)
- TANC2 (tetratricopeptide repeat, ankyrin repeat and coiled-coil containing 2)
- VEGFA (vascular endothelial growth factor A)
- KDM4B (lysine demethylase 4B)
- TSC22D2 (TSC22 domain family member 2)
- SLC25A51 (solute carrier family 25 member 51)
- MARCKS (myristoylated alanine rich protein kinase C substrate)
- CA12 (carbonic anhydrase 12)
- JAK1 (Janus kinase 1)
- SLC6A8 (solute carrier family 6 member 8)
- PGM3 (phosphoglucomutase 3)
- MED4 (mediator complex subunit 4)
- RPN2 (ribophorin II)
- SERPINE1 (serpin family E member 1)
- RND3 (Rho family GTPase 3)
- SLC25A37 (solute carrier family 25 member 37)
- RBM15 (RNA binding motif protein 15)
- SLC7A1 (solute carrier family 7 member 1)
- GLS2 (glutaminase 2)
- TPM4 (tropomyosin 4)
- HMGA1 (high mobility group AT-hook 1)
- RTN4 (reticulon 4)
- TTC17 (tetratricopeptide repeat domain 17)
- IGF2BP2 (insulin like growth factor 2 mRNA binding protein 2)
- CYB5R3 (cytochrome b5 reductase 3)
- RPS8 (ribosomal protein S8)
- TMEM158 (transmembrane protein 158)
- TIAM2 (TIAM Rac1 associated GEF 2)
- AFF4 (ALF transcription elongation factor 4)
- POTEF (POTE ankyrin domain family member F)
- COL6A3 (collagen type VI alpha 3 chain)
- MAPK6 (mitogen-activated protein kinase 6)
- GPBP1 (GC-rich promoter binding protein 1)
- EIF5AL1 (eukaryotic translation initiation factor 5A like 1)
- CDH13 (cadherin 13)
- GALNT11 (polypeptide N-acetylgalactosaminyltransferase 11)
- FAM107B (family with sequence similarity 107 member B)
- SOS1 (SOS Ras/Rac guanine nucleotide exchange factor 1)
- TSPAN9 (tetraspanin 9)
